# SPN

Organism: Homo sapiens
Source: Harmonizome dataset LINCS L1000 CMAP CRISPR Knockout Consensus Signatures
Set type: gene perturbation
Association: gene-gene associations by differential expression of gene A following perturbation of gene B
Measurement: gene expression by L1000 assay

sialophorin. The protein encoded by this gene is a major sialoglycoprotein found on the surface of thymocytes, T lymphocytes, monocytes, granulocytes, and some B lymphocytes. It may be part of a physiologic ligand-receptor complex involved in T-cell activation. During T-cell activation, this protein is actively removed from the T-cell-APC (antigen-presenting cell) contact site, suggesting a negative regulatory role in adaptive immune response. [provided by RefSeq, Sep 2011] (NCBI Entrez Gene Database, 6693)

Increased expression (249):
PAK1, CASP10, NTS, EIF1AY, HS2ST1, ARG2, JCHAIN, CSGALNACT1, KCNJ16, RPS4Y1, ALCAM, CD40, ACP3, GSTM3, FOLR1, MAGEA3, NMU, TM9SF3, PCSK1N, SLC7A8, ERLIN2, TNFSF10, ITGAE, CPVL, ACAT2,
DUOX2, TXNDC9, MAL, MT1HL1, AKR7A2, RRAS2, MT1F, ID1, ARNT2, FXYD2, MT1H, KDM5D, CETN2, SLC6A8, MT1G, GNPTAB, GPM6A, KL, PDZK1IP1, DEFB1, FABP1, UMOD, EIF5A, ARMCX2, MSLN,
CDCA4, SLC2A4RG, SIRT3, TIMM9, CCK, ORC1, HBB, NRGN, NUCKS1, IFITM1, CD7, ESD, MT2A, FZD6, CCDC47, CCNA2, CLGN, HSPA8, RRAGA, DHCR7, TFDP2, EVI2A, BEX3, CDC42, ALG8,
LAGE3, RAB33A, CLDN10, VBP1, SST, RNASE6, TOR3A, METTL9, MSMO1, GLOD4, FGFR2, SNX10, SPINT2, RNF167, TSPAN8, DIRAS3, ANKS1B, PIP5K1B, PCP4, ZDHHC4, RNASET2, COQ2, G3BP2, SOCS1, SPC25,
APOBEC3B, SCNN1A, CHPT1, FABP6, EXO1, SLC12A1, ECI2, ENTPD1, LAPTM4B, FGFR3, AMD1, ALDOB, AKR7A3, ZNF274, SHCBP1, LPAR6, NUP37, CCT4, ACP5, MDFIC, CALB1, TYRP1, GEMIN2, TMEM38B, EAF2,
PRKCA, FBXO5, LCP1, NME4, TFPI, ACE2, TNFSF4, GPR65, ADGRG6, CLNS1A, TNFRSF17, MRTFB, CXCL11, COPS4, SET, CYBRD1, COMMD8, WIF1, C1QL1, ADI1, AOC1, CCNC, ZNF217, CHN1, SPCS1,
PRIM1, DDHD2, RGS10, BCAT2, KLRB1, NR1H4, CCNG1, AK4, C1orf115, SUB1, GAD1, ATP6V1D, IL2RG, ITK, KLHL7, FBP1, DAZAP2, KLK8, KIF18A, BNIP3L, PSPH, GLO1, NCOA4, WT1, GPR171,
RNASEH2A, LRRC19, MAD2L1, FAM171A1, TSNAX, ATG5, RBM47, PRKD3, ATRAID, TMEM14B, ALAS2, DUSP9, FASTKD3, PEX2, ADRA2A, POLD3, PQBP1, TMEM158, CAMK2N1, CPE, GSTO1, NPEPL1, B3GNT1, CLIC5, KCTD14,
CD86, COX7A2L, RNF144A, ASH2L, CDC25C, TCTN3, USP46, GCA, CPOX, ASF1A, PIEZO1, SLC15A2, ARL3, FNTA, PPP2R3C, NHS, LTA4H, LMO2, TRAT1, IL13RA1, SMCO4, PPDPF, LYPD1, CCR7, RWDD2A,
LGALS13, ERF, ANO10, STAT4, ADD3, TRAPPC4, DNAJA3, UNC45A, CDC6, SOCS2, HAT1, PRAME, AP1M2, GUCY2C, SELL, SLAMF7, IL15, TMX1, SORD, TEAD4, SLC3A1, GATD3, DLX2, ERI2

Decreased expression (248):
FABP4 WDR7 SFRP4 AZGP1 THBS4 LTF AKR1C2 ASPN ADH1B SERPINF1 AK1 HSPA1A CD14 XIC MGP EMP1 DCLK1 AKAP12 KRT23 TIMP3 TGFBR2 MIR22HG DYNLL1 FN1 SCGB2A2
CD36 ABCA8 NRCAM HSPB8 DCN AHNAK2 AKR1C1 ZNF423 AEBP1 SORBS1 KLF9 MTUS1 S100A8 APOD MFAP5 TAGLN PDE4DIP CCN2 CILP C3 SETBP1 CCL19 PLA2G2A TTN ALDH1A1
COMP NEAT1 THBS1 SERPINA3 IFI27 CXCL8 POSTN ALDH1A3 TBC1D8 ECM2 FILIP1L MYO1B COL6A3 SMC1A S100A9 SERPING1 G0S2 CDO1 FNDC3B SSBP2 NFATC3 IFI6 TCN1 SYNE3 SRPX
KLF2 AKAP8 ITGA6 TENT5A COL14A1 VPS4B SLC5A6 MYBPC1 EFEMP1 C1S CRYAB PALMD ADIPOQ ELN SORBS2 PLIN1 SCGB2A1 PCOLCE OSBPL1A POLR2D TPPP3 AKAP9 MYH11 FBN2 SCD5
MAP7 TMEM47 PERP IGFBP6 MEOX2 PMP22 TNC RGCC FIS1 PLXDC1 SERPINB5 SPRY2 FHL1 EGR1 FBLN1 PDGFRL SERPINB1 ATP1A2 FABP5 GABRP STK10 MX1 ZFHX4 DNAJC2 SCGB1D2
ZBTB20 CEL MEX3C CD52 GADD45A PTPRE MMP9 AGTR1 LOX TFF3 MAFF MBD2 PRSS23 RFTN1 CLEC3B CEACAM1 PDLIM3 ABLIM3 TGFBI KHDRBS3 GSN MLPH LYN KLF6 RGS16
MBL2 LYST CYP2J2 WASL MCM2 AHR GAS1 TCL1A RPL10 SNAI2 MEG3 ZIC1 TRRAP STC2 DNMT3A ABHD2 LAMA2 ANGPT1 SYNE1 MFAP2 AGAP1 PLAAT3 RUNX1T1 EGR3 STK26
LOXL1 ASPH COL3A1 S100P BTG1 DES CYB5A CDKN2A IL1RN PNN SLIT2 PDGFD CLU ANXA2P2 OGN BIN1 GOLGA8A GBE1 MVP NPIPB3 RTN2 PTPRM ABCC3 TIMP4 CES1
GAREM1 GSR MYC TOX3 NNMT NARS1 ADAMTS5 PDGFRB NR4A2 TNNC2 CASQ2 IFFO1 SMURF1 ZNF160 ZCCHC2 INSM1 SPTBN1 ENTPD4 ACTN2 TNNC1 HTR2B DOCK9 GUSBP3 SLC20A1 MICAL1
GLA COX7A1 FMOD AMOTL2 YBX3 CKM DDX21 DST OPHN1 DPT ITGAM KLHL41 HMOX1 SLC35D1 NOTCH2NLA IRS2 JAK1 FXYD1 YRDC CTSL PLA2G4C C1R COL16A1

Link: https://ncbi.nlm.nih.gov/gene/6693
